# CRCGN013_HEPG2_24H:H11

Organism: Homo sapiens
Source: Harmonizome dataset Carcinogenome Chemical Perturbation Carcinogenicity Signatures
Set type: small molecule perturbation
Association: gene-small molecule perturbation associations by differential expression of gene following small molecule perturbation
Measurement: gene expression by L1000 assay

1-[2,2-dichloro-1-(4-ethylphenyl)ethyl]-4-ethylbenzene 2.54 um perturbation at 24 h in HEPG2 (Carcinogenome)

Increased expression (9):
- NOTCH1 (notch receptor 1)
- MLLT11 (MLLT11 transcription factor 7 cofactor)
- PNKP (polynucleotide kinase 3'-phosphatase)
- LCN2 (lipocalin 2)
- NOSIP (nitric oxide synthase interacting protein)
- HLA-DRA (major histocompatibility complex, class II, DR alpha)
- MAP7 (microtubule associated protein 7)
- CLPX (caseinolytic mitochondrial matrix peptidase chaperone subunit X)
- VGLL4 (vestigial like family member 4)

Decreased expression (15):
CDKN1B, MAPK13, CDC20, CCNB2, TARBP1, IARS2, DHRS7, ATP6V1D, EGF, UBE3C, SOAT2, SNX11, GRN, CD80, SLAMF1
